# Differentially Expressed Genes In R6/1 HD Mice PMID30811995

Organism: Mus musculus
Source: Enrichr library HDSigDB Mouse 2021
Set type: gene signatures collected for Huntington's disease research
Resource: https://www.hdinhd.org/

Genes (1544):
Blvrb, Stc1, Deptor, Stac3, Macroh2a1, Tgfbr3l, Sphk2, Brinp2, Col6a2, Fdft1, Tdrd5, Yjefn3, Ube2g2, Rasgef1c, Gng3, Syt12, Nlrp6, Gdap1l1, Lox, Ccl25, Nrp1, S100a10, Ccdc62, Il33, Greb1,
Sall3, Xrra1, Syt10, Drd1, Agfg2, Mastl, Per3, Fam163b, Eif3b, Clspn, Cartpt, Cyp4x1, Igsf3, Zscan2, Neu2, Gpm6b, Sycp2l, Cracdl, Lars2, Klhl40, Greb1l, Enkur, Opn3, Zbtb18, Cyp27b1,
Myo1a, Adcy9, Acvr1c, Hsp90ab1, Npr2, Strip1, Cdhr1, Xrcc2, Cplx2, Zdhhc12, Adam8, Hap1, Arhgef33, Mta3, Impg1, Dnah1, Immp2l, Pdpk1, Pdp1, Clec12a, Ryr1, Ecm1, Lipg, Dglucy, Cfap57,
Erap1, Fgd1, Prmt8, Plp1, Atp2b2, Spmap2, Samd14, Baiap3, Ppp1r9a, Mafa, Trat1, Snn, Ccdc187, Sh3bgrl2, Tnnt1, Cnpy4, Zscan29, Frem3, Cited2, Nxph1, Kcna4, Cnksr2, Lamb3, Ano5, Avpi1,
Lrrn3, Parp10, Kcna1, Adora1, Emid1, Atat1, Ezh2, Rorc, Sez6, Prox1, Kctd17, Cntnap3, Tusc1, Pmepa1, Meak7, Abcb10, Shcbp1l, Tubd1, Tspan6, Crabp2, Cd200, Htr2a, Phyh, Coro2a, Zdbf2,
Cdh9, Ccdc88c, Nap1l5, Cys1, Nod2, Psrc1, Tcof1, Prrt4, Syt2, Usp2, Mttp, Shmt2, Kyat3, Galnt14, Cdc42ep1, Dhrs4, Sstr5, Mas1, Sv2c, Kcnh1, Prss23, Fat2, Cntnap1, Tyro3, Gmfg,
Kcns3, Rps6ka6, Col9a2, Syt9, Itga11, Itga9, Vip, Gfpt1, Itpka, Sfmbt2, Atp6v1c2, Stmn4, Thbs2, Gnb5, Prcd, Parp14, Fzd7, Pcdhb22, Dusp6, Dbp, Ccne1, Cuedc1, Lrrc47, Magel2, Plag1,
Adra2c, Gadd45g, Palld, Zfyve28, Gsg1l, Col4a4, Pcdhb2, Arrdc3, Gsto1, Shf, Strn, Sec14l3, Sla2, Nr1d1, Spry2, Gpr179, Brs3, Slc30a2, Elac1, Tmprss6, Pld6, Grem1, Cchcr1, Rdh12, Kcnh3,
Col20a1, Pparg, Rasgrp2, Hipk2, Parp12, Ccdc191, Insig1, Pttg1ip2, Kif26b, Cldn1, Psmd7, Trim56, Insrr, Them6, Aqp11, Alcam, Tsc22d2, Ikzf3, Mpzl3, Postn, Sbk1, Dclk3, Tnfrsf4, Inka2, Mgat4c,
Cyp2s1, Kcnip3, Sulf1, Cntn5, Sema3d, Actr5, Btc, Insyn2b, Kit, Selenon, Yipf2, Lingo3, Kcns2, Rab40c, Rnf144a, Ippk, Bbs2, Bckdhb, Plcxd1, Dach2, Nrep, Ackr2, Wscd2, Ovgp1, Myo5b,
Gpat2, Synpo2, Mctp1, Gpr158, Ldlr, Rbp4, Fibcd1, Grb10, Baz1a, Dusp15, Gldn, Sdha, Ivns1abp, Prkg2, Rasl10a, Itgax, Dlg5, Entpd1, Mex3a, Hmg20a, Epop, Cast, Rnf112, Zfp92, Mapda,
Osbpl8, Fndc9, Spock3, Strip2, B4galt2, Nip7, Igf1, Usp18, Zc3hav1, Slc22a3, Dnhd1, Selenov, Sorbs2, Tmem255a, Hspbap1, Pcdhb18, Rnf207, Chd3, Abca7, Insyn1, Mfn1, Tmem132a, Nup35, Cdkl5, Pde1c,
Chtf18, Nudt6, Synpr, Cep164, Sema7a, Fggy, Otud7b, Pcdhb17, Mcm6, Adcy5, Gask1b, Bmp7, Etaa1, Igsf9, Hk1, Aspdh, Pde1b, Rnf213, Map2k3, Gpr139, Cfap184, Anxa10, Egr1, Morc4, Irf7,
Meox2, Dusp14, S100pbp, Limd2, Slc38a1, Rin1, Gpr155, Camkv, P2rx6, Shisa9, Prob1, Ttll11, Cnrip1, Sort1, Cfap300, Cacng4, Hs3st4, Asap3, Dlgap3, Abhd14a, Pafah1b3, Cnnm3, Sap130, Cln3, Ncapg,
Lrrc10b, Prrc1, H3c13, Gtse1, Serpinf1, Cytip, Stk39, Rai14, Mir382, Lrrc32, Rps6ka4, Gab2, Rnf166, Klhl14, Mme, Creb3l2, Wbp2, Cd4, Colec11, Taok3, Fhit, Appbp2, Fgf3, Nfya, Chid1,
Rasl10b, Stard10, Phyhip, Casq1, Dgat2l6, Pcdhb3, Myo5c, Mrc1, Arsg, Fblim1, Aifm3, Msi1, Tns3, Tnnt2, Ephx1, Pard6b, Tdrd1, Igf2bp3, Tacc1, Prrc2c, Ttn, Ephx2, Agbl4, Slc35f5, Olig1,
Ddx11, Zswim6, Nptx2, Smoc1, Acot7, Ano3, Rpl3, Srpx, Dclk1, Phex, Shisa2, Pcp4, Slc24a2, Trim26, Bloc1s1, Lrrc7, Ccno, Plekhg4, Msra, Polr2a, Nrip2, Pde7b, Eva1a, Ddb2, Phf2,
Sh3bp5, Top1mt, Dgka, Dram1, Insc, Mrpl41, Mir100hg, Nagk, Oip5, Hrk, Ahi1, Ppp3ca, Smc2, Ccdc138, Mcf2l, Prodh, Ltk, Akirin2, Zdhhc15, Tnfrsf13c, Spata2l, Ace, Rgs9, Pgbd5, Hook2,
Pttg1ip, Stip1, Slc9a2, Cpne4, Map3k20, Nfe2l3, Faim, Pradc1, Dchs1, Lrrc9, Gpr12, Catsperd, Mal2, Rab37, Taf4b, Slco2a1, Cep128, Rab9b, Lrtm2, Pdyn, Gcnt2, Ankrd63, Tra2a, Siva1, Tmprss9,
Wdr54, Tpbg, Snrnp48, Fkbp14, Plch2, Rnf150, Psmb10, Coch, Dedd, Dgat2, Pla2g4a, Smarcd3, Tmprss5, Dusp16, Cacna1e, Vat1l, Adamts6, Hsf4, Necab1, Rarb, Creg2, Sh3rf2, Smpd3, Rec8, Rph3a,
Tctn2, Mgll, Fads1, Rab15, Megf11, Il18, Mpi, Sox10, Cbr3, Drc4, Sec14l1, Mad2l1, Pitpnm3, Gli3, Atp2a3, Oprd1, Rln1, Atp1a1, Kcnab1, Laptm5, Cdc42ep3, Rhobtb2, Arhgap18, Slc47a1, Katnal2,
Lctl, Wdr76, Fibin, Cenpw, Adgrf2, Stat4, Rassf7, Rap1gap, Klhl20, Vwa5b2, Anp32e, Cfap74, Epor, Pced1a, Mroh1, Syne4, Fkbp4, Gipc2, Trpv2, Enpp3, Cdc25a, Ivd, Ngef, Wnt7a, Zmat4,
Arhgap36, Rgs19, Smim24, Fancb, Fjx1, Ppp1r1a, Dctpp1, Tbkbp1, Il17rb, Lmo2, Wdr5b, Sec14l2, Nlrp10, Dpyd, Lmf2, Ccdc77, Psmc3ip, Clcn1, Vps37d, Prepl, Nkx2-2, Rbm11, Igfbp4, Nrtn, Clec18a,
Foxo1, Perp, Ccar1, Bnipl, Pitpnm2, Pcbd2, Actn2, Ptcd1, Zfas1, Fam72a, Kcnip1, Myom3, Rab40b, Dnal1, Nedd4l, Qpct, Arg2, Kcnq3, Gpr153, Clec9a, Rgs10, Rbm8a2, Ankrd22, Ece2, Dzip1,
Wdr6, Cabp7, Ido1, Btbd17, Lin28b, Prkcg, Spag4, Wnk4, Nexmif, Dlk1, Esr1, Ramp1, Clstn2, Arl4d, Csf2ra, Cyld, Extl1, Vrk1, Slc35g2, Jag1, Hdac7, Klhl2, Nnat, Plekhd1, Per1,
Cdc50b, Mchr1, Sdr9c7, Noxred1, Fap, Plk2, Pou4f1, Upb1, Gmds, Grm4, Slc4a4, Capn12, Camkk2, Foxo6, Gabra6, Chrm4, Ppm1g, Npas2, Frat2, Ptch2, Napb, Sipa1l1, Inhba, Klk6, Pnpla1,
Cgnl1, Rilp, Kif7, Ptk2b, Msmo1, Cfap47, Spata1, Tap2, Plcz1, Pm20d1, Acy3, Arhgap10, Cdkl1, Flnc, Klhdc7a, Iqub, Pnn, Rskr, Magee2, Bcl11b, Eif4ebp1, Adamts2, C4b, Kcnk4, Dpm3,
Pola2, Syde1, Nfxl1, Gpr88, Fat1, Ppp1r3c, Nrip1, Prpsap1, Gusb, Cd55, Arrdc1, Nipal4, Mast3, Ppil6, Rasl11b, Thsd4, Obscn, Timp2, Nt5e, Lratd2, Prpf3, Brinp3, Dach1, Aip, Chn1,
Abca1, Prkd1, Ccm2, Chst15, Abcc8, Nr1h2, Elapor1, Arpp21, Wipf3, Mgat4b, Ciart, Ccr5, Camk1g, Fchsd1, Bend4, Taf15, Skil, Aoah, Naa80, Cep120, Jsrp1, Lynx1, Wasf1, Parp3, Gria3,
Pkp2, Dok4, Gpr6, Porcn, Hebp1, Tmod1, Rpl28, Slc10a4, Sgk1, Abhd2, Pask, Tnfrsf25, Hs3st1, Trmt61a, Etfrf1, Sbk3, Sumf2, Slc41a1, Drc12, St6gal2, C1qtnf12, Trmt2b, Dgkb, Sgk3, Susd2,
Plcb1, Scube3, Gnai2, Ttc39a, S100a3, Arid3b, Dazl, Htr1b, Cbx7, Cacna2d3, Klf16, Slc9a5, Pcsk2, Kcnn1, Fgd3, Ect2, Hlf, Angptl2, Tesc, Ndfip2, Adam12, Wiz, Fxyd1, Slc25a53, Asic4,
Gga1, Anks1b, Cenpe, Pkhd1, Odad3, Atf6, Tc2n, Tmem14a, Nacad, Tcfl5, Stil, Hras, Nfil3, Col6a5, Col19a1, Cbx8, Garem1, Xkrx, Oxgr1, Lrrc20, Rgs11, Kazald1, Isyna1, Rhpn1, Mir134,
Dusp19, Exoc3l4, Kif5c, Kcnh4, Hvcn1, Stk33, Camk2n1, Enho, Cd302, Homer1, Enah, Aldh9a1, Vangl2, Papln, Rfc5, Ptprk, Abi3bp, Prr3, Syndig1l, Bahcc1, Il12rb1, Vwa7, Rxrg, Stk26, Tmem158,
Adi1, Pars2, Pde6b, Ecel1, Bsph1, Nudt12, Ltbp4, Tacr3, Adgrb2, Dynll2, Rgs14, Fbn1, Trim25, Trank1, Cbr1, Gucy2f, Krt18, Srprb, Fstl4, Spaca6, Sack1d, Cpq, Hrh3, Cks2, Nab2,
Sorcs3, Trappc6a, Prr11, Adgrf4, Poln, Zcwpw2, Gprin3, Ciao3, Plxnb3, Glce, Kcnip2, Ercc3, Galnt18, Ntrk3, Prkch, Gspt2, Irx5, Slc37a4, Ppp4r4, Rims1, Pantr1, Piwil2, Prdm5, Ak8, Pdzd2,
Scrn2, Twist1, Lad1, Asphd2, Metrn, Uvssa, Dok3, Panx2, Sptbn2, Mxd1, Igfbp3, Lmx1b, Rap1gap2, Drd2, Il1rapl2, Rps6ka5, Camkk1, Ptpn7, Tcp11l1, Fst, Mrgpre, Gxylt2, Tle2, Haus7, Grm3,
Cdcp1, Sbsn, Dll3, Necab2, Cables1, Prkcb, Cacnb2, Dgki, Gpr161, Igsf10, Ror1, Dpp4, Spint1, Sh3pxd2a, Rflnb, Asf1b, Mbtps1, Rbp1, Kctd16, Tdrp, Ripor1, Crb3, Pofut4, Adra1a, Ffar3,
Ccdc87, Gata2, Stambpl1, Drd5, Slc16a6, Lamc2, Neto2, Otulinl, Prima1, Gpr3, Penk, Cx3cl1, Cdca2, Cabp1, Anapc7, H2ac20, Arel1, Trib3, Akt2, Zfp957, Snhg11, Pxdn, Npy2r, Slc2a10, Tuba4a,
Rtl8a, Hey1, Rem2, Efhc1, Racgap1, Vasn, Scn4b, Id4, Hcfc1r1, Plb1, Ccdc3, Gpr45, Chrdl1, Nop14, Tafa1, Rasd2, Sugp1, Sbspon, Kazn, Pik3c2b, Ppp1r1b, Nif3l1, Rcor2, Hnrnpa2b1, Itpkc,
Nmnat3, Cabcoco1, Scn2b, Rhno1, Tacr1, Fam43a, Grik2, Lypd6b, Mapk4, Bora, Acsf3, Bcr, Spag5, Kcnk2, Stxbp6, Ptpn5, Bag2, Ppp1ca, Nectin2, Pgam2, Kbtbd12, Klhl1, Dio2, Ggact, Caprin2,
Plekha5, Pcdh19, Rgs4, Erc2, Arr3, Fancd2, Mdh1b, Sass6, Ppp1r9b, Pkhd1l1, Prrt3, Rsad2, Hint2, Ano2, Slc5a7, Arc, Hnrnph3, Rgs2, Gdnf, Cdh13, Gpkow, Slc1a6, Sat2, Icam5, Tbc1d10c,
Gdpd5, Trim17, Dhx37, Josd1, Syp, Grm5, Rsph10b, Lrrc1, Ism1, Cptp, Hoxc5, Atad2b, Sytl2, Tceal5, Ssc5d, Smg5, Cntn6, Tmem132d, Nfam1, Rnf5, Ddn, Zcchc4, Ssbp4, Ddx18, Stpg2,
Shisa3, Tlcd3a, Slc27a3, Zbtb17, Tfr2, Slc4a11, Fam50a, Asl, Cacnb3, Ankrd45, Snf8, Kcnj2, Kcnv1, Mybl1, Cebpa, Kash5, Mcts1, Fam219b, Vstm2b, Smad3, Rasgef1a, Hexim1, Gaa, Crispld1, Marcksl1,
Tmem132b, Prr22, Anxa5, Lzts3, Col11a1, Zcchc12, Poglut3, Coro2b, Arhgap11a, Grn, Dnajc8, Nol10, Cand2, Peli2, Thsd1, Dusp18, Rspo1, Asb16, Fbxl16, Abcc12, Ppl, Slc8a2, Adgrg2, Scrn3, Lepr,
Mei1, Tmem143, Cdca3, Reep1, Robo3, Tbc1d2, Ajap1, Spag6l, Ramp3, Vill, Hpn, Cbx4, Atp2b1, Pus7l, Tmem114, Cntrl, Wnt8b, Pcsk9, Crocc, Galns, Parp8, Tiam2, Gbx1, Camk2n2, Akt3,
Sh2d5, Otof, Eif2ak2, Ccn2, Snhg3, Phactr1, Dsp, Gpx6, Pthlh, Myo7b, Dph1, Fam78a, Stk32a, Afg3l2, Slc26a7, Tmem116, Lhfpl5, Wipf1, Slc9b2, Bid, Galnt6, Chat, Klf10, Onecut2, Sdcbp2,
Sohlh1, Plek2, Slc35e3, Slc39a6, Ankrd35, Ifit1bl1, Gfap, N4bp3, Macrod1, Spata21, Oprk1, Nhp2, Dpp10, Sntb2, Chst1, Klf9, Ier5, Shkbp1, Akain1, Cyb5rl, Sema4g, Sall1, Dmkn, Dhrs3, Prr13,
Bank1, Wt1, Cdk17, Zcwpw1, F2r, Id2, Phf1, Grin2a, Ddit4l, Osbp2, Ppp1r16b, Parp9, Itpr1, Ier5l, Adamts19, Nos1, Kcnd2, Foxp4, Gabrd, Caln1, Adra2b, Myo3b, Coq10b, Lin7b, Pde6h,
Oas2, Epb41l4b, Insl6, Atxn1, Ccna2, Armcx4, Ddah2, Tlnrd1, Dnai4, Unc13c, Gtf3c6, Tmem130, Kcna5, Septin5, Rbfox1, Myd88, Slc5a5, Traip, Plppr1, Tll1, Rhov, Mpzl1, Alox12b, Pcsk1n, Cox6a2,
Clmp, Itgav, Tmc3, Grp, Scn9a, Cap1, Cst7, Fam184b, Snw1, Kdm3a, Rasgrp1, Galnt17, Ttpa, Ngfr, Grin2c, Zbtb8a, Pwwp2b, Rmnd5b, P2rx7, Tlcd1, Rragd, Chadl, Onecut1, Vti1b, Adamts3,
Hes1, Sack1b, Rgcc, Nme4, Hspb8, Srsf4, Cpne9, Rcn1, Cdc20, Calm1, Tex14, Pstpip2, Hepacam, Mri1, Acin1, Gng7, Jcad, Nfyc, Socs2, Bmper, Prkar2a, Psme1, Slc26a5, Gpr83, Tmem52,
Sycp2, Mybpc3, Iqgap2, Krt222, Bex1, Dtx3l, Ppp1r2, Odf4, Atp10b, Adora2a, Casq2, Bhlhe40, Tmem86b, Ppp2r1b, Sema4d, Has3, Pcdhb4, Psmd3, Slc7a1, Tox3, Krt9, N4bp2, Tpst2, Kcns1, Tmub1,
Gpcpd1, Cul7, Acta1, Cacng1, Ldhd, Cks1b, Ckap4, Slc7a4, Dhcr24, Guca1b, Cdc45, L3mbtl4, Egr2, Srebf1, Myt1l, Cacnb1, Tpst1, Myh7b, Htr4, Flrt3, Rarres2, Col14a1, Ccdc78, Armcx6, Cdh4,
Tjap1, Ccdc42, Rnf26, Npy1r, Pcdh20, Ppp2r2a, Ssh1, Zfpm1, Pcdhb7, Gucy2c, Fam228b, Castor2, Mcee, Tpx2, Arid5b, Rgs7bp, Itfg2, Baiap2, Gjc2, Acot1, Ccdc177, Nedd9, Decr2, Serpinh1, Il10ra,
Ryr3, Myrip, Tex13b, Wfdc3, Mir543, Inf2, Smim41, Tead1, Jph4, Dguok, Tceal3, Cst6, Kdm4b, Kcnj4, Lrrc61, Cldn23, Cep192, Vat1, Asb2, Srgap1, Tmem200b, Kalrn, Myl6b, Tmem97, Skor1,
Zcchc3, Psd, Idh3a, Fbln5, Bmp2, Angpt2, Syt14, Nkpd1, Slmap, Lama3, Arhgef39, Stat1, Ube2l3, St8sia2, Cnr1, Hoxc4, Relb, Gatad2a, Slitrk6, Usp13, Pax6, Amz1, Akap5, Grm1, Tmem44,
Ctxn1, Ppp3r1, Flna, Pcdhb19, Agl, Nkx6-1, Ttll3, Sorcs2, Pde10a, Crym, Fam117a, Tcf7, Dgkz, Tmem278, Scrt2, Grap2, Barx1, Dpy19l3, Arpp19, Itgb4, Camk4, Samd1, Taf10, Rab23, Ankrd33b,
Elmod1, Tbc1d8, Diras2, Spata13, Cdk5rap3, Vipr1, Cracd, Inpp5j, Aoc2, Gprasp1, Kcnj12, Tmem192, Sntg2, Cyb5r1, Sntn, Sema6c, Tpm1, Ypel2, Micu3, Sh3tc2, Bend3, Mmp17, Capn5, Sgf29, Suv39h1,
Camk1d, Bace2, Egr3, Rtp4, Erbb3, Brms1, Rgs12, Moxd1, Sowaha, Tent5b, Nrg4, Kcnq5, Calcrl, Slx4ip, Rhbdl3, Podxl2, Nr1h4, Hbegf, Slc24a4, Pcdhb15, Plk5, Chrm5, Ddx21, Hpca, Tef,
Nfatc3, Ckb, Ntrk1, Slc17a8, Me2, Il20ra, Gcat, Igfn1, Tbc1d4, Clec1b, Sema5b, Il17rc, Bnip3, Ifi44, Recql4, Ppp1r3f, Igsf21, Slc75a1, Myo1b, Kremen1, Slc25a25, Shb, Hpgd, Sowahb, Cdadc1,
Lrrk2, Camk2b, Rtn4rl1, Cdc25b, Pabpn1, Ccdc28b, Npas4, Ermard, Gng4, Il2rb, Fam131b, Trpc6, Serpina9, Nek2, Nin, Rerg, Rel, Ablim2, Trpc3, Ttc28, Ppp1r26, Gprasp2, Insl5, Stx12, Ldlrad4,
Dleu7, Kcnk13, Gpr26, St8sia3, Cfap54, Itga5, Fam3c, Nelfb, Lpcat4, Slc39a5, Frem2, Efna3, Acy1, Plxna3, Kif27, Adgrg1, Dnase1l2, Sh3yl1, Stk36

Study: PMID:30811995
